SAFB
Homo sapiens, Harmonizome dataset CM4AI KOLF21J CRISPRi Gene Perturbation Atlas

scaffold attachment factor B. This gene encodes a DNA-binding protein which has high specificity for scaffold or matrix attachment region DNA elements (S/MAR DNA). This protein is thought to be involved in attaching the base of chromatin loops to the nuclear matrix but there is conflicting evidence as to whether this protein is a component of chromatin or a nuclear matrix protein. Scaffold attachment factors are a specific subset of nuclear matrix proteins (NMP) that specifically bind to S/MAR. The encoded protein is thought to serve as a molecular base to assemble a 'transcriptosome complex' in the vicinity of actively transcribed genes. It is involved in the regulation of heat shock protein 27 transcription, can act as an estrogen receptor co-repressor and is a candidate for breast tumorigenesis. This gene is arranged head-to-head with a similar gene whose product has the same functions. Multiple transcript variants encoding different isoforms have been found for this gene.[provided by RefSeq, Jan 2011] (NCBI Entrez Gene Database, 6294)

Set type: gene perturbation
Association: gene-gene perturbation associations by differential expression of gene A following perturbation of gene B
Measurement: gene expression by RNA-seq

Increased expression (262):
UGT1A8, SMIM41, CORT, RANBP9, SLC9A7, FXYD3, SLC9A2, OR2AG1, LKAAEAR1, SLC9A3, SMIM17, P2RY13, SCGN, RIMBP2, PLIN4, AMER3, CARD18, ARSF, PPIC, KCNS1, PNOC, CDHR4, KCNK9, NWD1, USP47,
MEIOSIN, KCNA5, C10orf67, PPARA, DNMT3L, DHX58, HCRTR1, ZFP57, PLEKHO1, NKX3-1, HEATR4, WEE2, BIRC7, HRH4, NPAP1, CST11, SLC5A9, CD6, CD160, TMTC1, TUBB1, MID2, TRIM73, REN, SLC39A5,
BIRC3, TNFRSF9, F2, DLL4, RFX6, OXT, BFSP2, OLIG3, OLIG1, PCDHB6, PCDHB9, SLC4A9, CASP9, GRXCR2, C17orf78, USF2, SH2D7, TPST1, SHC2, KCNJ4, FAM156B, AVP, CATSPERH, MATCAP2, ZNF726,
USP1, PI4KA, MCFD2, GPX2, TYROBP, MGAM, PKD2L1, RSPH4A, MYZAP, IFIT1B, PLAAT2, ZFTA, SOFU1, ANKRD42-DT, CIMIP3, SPMIP3, LOC124902436, CFAP97D2, H3C13, SPAAR, SMIM43, H4C4, FYB2, TEX46, DEFB131B,
EDAR, PROZ, INSRR, KLRF1, SLC45A2, ADGRG1, OVOL3, NPIPB9, CD79A, OR8D4, PCDHB13, RC3H1, RHOXF2, KLHL33, ATP2B2, CELA2A, PGLYRP2, ASB7, WNT16, RAB37, ZNF441, ZNF446, IMPG1, LTV1, LTF,
DLK2, NPIPB7, TIMD4, RMND5A, ACOT1, CAPS, AMIGO2, LMOD2, IL40, INO80, TEKT2, KISS1, CAPZA1, ZCCHC18, SIAH3, FBXO41, ZFP92, ZFR2, RELN, PCDHGA4, C22orf42, RSPH10B, HSD17B13, KLHL1, THTPA,
C11orf91, MCTS1, PRKDC, HSPG2, SERINC4, SLC6A13, POU6F2, ACADSB, CYS1, VSTM1, MESP1, ARL13B, PCDHAC2, OTP, HLA-DMB, LAMB3, SETBP1, PPP1R27, C10orf105, TEX29, NPM2, GJC2, GOLGA8H, GOLGA8M, C11orf42,
ZNF213, MYADML2, DCP2, ITGAL, B4GALNT1, GPR68, CTSF, DAW1, IDI2, DCX, CSF1R, TRIM5, GPC6, LDLRAD2, DMRTB1, MYO16, NPR3, VASH2, MEIG1, AMIGO3, R3HDML, TCF4, DCST2, ICAM4, RANBP10,
OR52I2, MMEL1, CACUL1, NABP2, HRG, TMC2, ATG4D, SPX, ETV2, TNFSF4, NMUR2, ABCA4, SPAG5, PMCH, NPY, PRSS21, SPDYE2B, PPP1R3F, DNAH12, SERPIND1, PLA2G4C, OR3A3, STK31, GABRD, ESAM,
NGB, ARHGAP20, NGFR, BRDT, RNF112, MAPK11, ACKR3, POTEF, CHAD, CARNS1, GALNT15, GABRG1, ZNF217, PTPRA, LRP8, ZFPM2, RPS27L, TGDS, SPINK5, MFAP1, WTIP, TPRG1, ACSS2, TULP2, MAST4,
HYKK, VWA2, CASD1, HSP90B1, HDGFL3, PHLDB2, ACTR5, ABCB7, VPS13A, CHAC1, CD24, EIF4G3

Decreased expression (113):
- ITGAE (integrin subunit alpha E)
- EIF2S2 (eukaryotic translation initiation factor 2 subunit beta)
- KIF20A (kinesin family member 20A)
- GNPTAB (N-acetylglucosamine-1-phosphate transferase subunits alpha and beta)
- PFDN6 (prefoldin subunit 6)
- PCDH7 (protocadherin 7)
- EXOC3L2 (exocyst complex component 3 like 2)
- CCDC85C (coiled-coil domain containing 85C)
- PYY (peptide YY)
- ZNF837 (zinc finger protein 837)
- FZD8 (frizzled class receptor 8)
- CCDC85A (coiled-coil domain containing 85A)
- RPL27A (ribosomal protein L27a)
- SLBP (stem-loop histone mRNA binding protein)
- FDX1 (ferredoxin 1)
- EFTUD2 (elongation factor Tu GTP binding domain containing 2)
- COQ6 (coenzyme Q6, monooxygenase)
- CHRNB3 (cholinergic receptor nicotinic beta 3 subunit)
- SUMF2 (sulfatase modifying factor 2)
- CFAP58 (cilia and flagella associated protein 58)
- EXOC7 (exocyst complex component 7)
- PLA2G15 (phospholipase A2 group XV)
- TRDN (triadin)
- TXNDC9 (thioredoxin domain containing 9)
- LCMT2 (leucine carboxyl methyltransferase 2)
- RPS15 (ribosomal protein S15)
- ARVCF (ARVCF delta catenin family member)
- RUSF1 (RUS family member 1)
- H2AX (H2A.X variant histone)
- CARD19 (caspase recruitment domain family member 19)
- KMT5C (lysine methyltransferase 5C)
- MTSS2 (MTSS I-BAR domain containing 2)
- NEMP2 (nuclear envelope integral membrane protein 2)
- LRATD1 (LRAT domain containing 1)
- CAPN6 (calpain 6)
- FMO5 (flavin containing dimethylaniline monoxygenase 5)
- COX6B2 (cytochrome c oxidase subunit 6B2)
- DHCR24 (24-dehydrocholesterol reductase)
- MRPL2 (mitochondrial ribosomal protein L2)
- RNF212B (ring finger protein 212B)
- PGF (placental growth factor)
- FGFBP3 (fibroblast growth factor binding protein 3)
- RBMS1 (RNA binding motif single stranded interacting protein 1)
- HSP90AA1 (heat shock protein 90 alpha family class A member 1)
- MSANTD7 (Myb/SANT DNA binding domain containing 7)
- GPRASP1 (G protein-coupled receptor associated sorting protein 1)
- TTC16 (tetratricopeptide repeat domain 16)
- EPS15L1 (epidermal growth factor receptor pathway substrate 15 like 1)
- TMEM259 (transmembrane protein 259)
- CCDC59 (coiled-coil domain containing 59)
- RINL (Ras and Rab interactor like)
- DCAF4 (DDB1 and CUL4 associated factor 4)
- PLRG1 (pleiotropic regulator 1)
- GPN3 (GPN-loop GTPase 3)
- EMILIN3 (elastin microfibril interfacer 3)
- HSPA14 (heat shock protein family A (Hsp70) member 14)
- TMEM64 (transmembrane protein 64)
- MCF2 (MCF.2 cell line derived transforming sequence)
- COPS4 (COP9 signalosome subunit 4)
- GABBR1 (gamma-aminobutyric acid type B receptor subunit 1)
- FTL (ferritin light chain)
- NCAPG (non-SMC condensin I complex subunit G)
- TOMM5 (translocase of outer mitochondrial membrane 5)
- CFD (complement factor D)
- NUP188 (nucleoporin 188)
- ZNF394 (zinc finger protein 394)
- KBTBD3 (kelch repeat and BTB domain containing 3)
- OMA1 (OMA1 zinc metallopeptidase)
- DYNLL1 (dynein light chain LC8-type 1)
- HEATR1 (HEAT repeat containing 1)
- NDUFA6 (NADH:ubiquinone oxidoreductase subunit A6)
- SLC16A10 (solute carrier family 16 member 10)
- NME4 (NME/NM23 nucleoside diphosphate kinase 4)
- TAFA1 (TAFA chemokine like family member 1)
- DLK1 (delta like non-canonical Notch ligand 1)
- SAFB (scaffold attachment factor B)
- CCDC196 (coiled-coil domain containing 196)
- PCDHA13 (protocadherin alpha 13)
- ACTR3B (actin related protein 3B)
- PCDHGA5 (protocadherin gamma subfamily A, 5)
- TMEM170B (transmembrane protein 170B)
- CIART (circadian associated repressor of transcription)
- CFAP43 (cilia and flagella associated protein 43)
- CR2 (complement C3d receptor 2)
- GPRIN1 (G protein regulated inducer of neurite outgrowth 1)
- B4GALT2 (beta-1,4-galactosyltransferase 2)
- ATP6V0A4 (ATPase H+ transporting V0 subunit a4)
- HYPK (huntingtin interacting protein K)
- KCNJ14 (potassium inwardly rectifying channel subfamily J member 14)
- CINP (cyclin dependent kinase 2 interacting protein)
- PSORS1C2 (psoriasis susceptibility 1 candidate 2)
- RGPD5 (RANBP2 like and GRIP domain containing 5)
- SERPINF2 (serpin family F member 2)
- TFEB (transcription factor EB)
- NDUFV3 (NADH:ubiquinone oxidoreductase subunit V3)
- RPL7A (ribosomal protein L7a)
- NDUFA13 (NADH:ubiquinone oxidoreductase subunit A13)
- GEMIN4 (gem nuclear organelle associated protein 4)
- SEZ6 (seizure related 6 homolog)
- PINX1 (PIN2 (TERF1) interacting telomerase inhibitor 1)
- FOXRED1 (FAD dependent oxidoreductase domain containing 1)
- YPEL2 (yippee like 2)
- TBL1X (transducin beta like 1 X-linked)
- RPL35 (ribosomal protein L35)
- CCDC40 (coiled-coil domain 40 molecular ruler complex subunit)
- SLC35H1 (solute carrier family 35 member H1)
- HCN4 (hyperpolarization activated cyclic nucleotide gated potassium channel 4)
- SACK1D (scaffolding CK1 anchoring protein D)
- TRAPPC4 (trafficking protein particle complex subunit 4)
- THG1L (tRNA-histidine guanylyltransferase 1 like)
- TPD52 (tumor protein D52)
- UBE2N (ubiquitin conjugating enzyme E2 N)
- DNHD1 (dynein heavy chain domain 1)
